# HCMV_24Hour-AG_pretreatment_20173022_GSE17948

Organism: Homo sapiens
Source: Harmonizome dataset GEO Signatures of Differentially Expressed Genes for Viral Infections
Set type: virus perturbation
Association: gene-virus associations by differential expression of gene following viral infection
Measurement: gene expression by microarray

Increased expression (300):
ISG15, CD86, NADK, SNX3, CXCL10, TRAFD1, CBR1, DYNLT1, APOBEC3B, IFI44, LOC643634, IFIT1, NKX3-2, UVRAG, BAG1, IFIT3, NRDC, CCL8, PPP1R2, CTSZ, CTSC, TIPARP, IST1, KDM3A, LMO2,
TUBA1A, SETD1B, TNFSF10, OAS1, PML, ISG20, TFEC, PSME1, RAB9A, CDX4, ADGRE1, LGALS9, SMAD3, AKR1A1, ST3GAL5, MX1, NOAZFP, SH3BGR, RSAD2, RBMS1, ARPC5, BAZ1A, STAT1, IFITM3, CUL1,
UBE2L6, PTPRD, ZNF267, NFIL3, TOR1AIP1, SERPING1, FAM120A, IRF5, RGL1, ZNF250, MICU1, COL14A1, PSMA4, TMEM131, RBCK1, KLF11, MX2, SAMD4A, PTPA, TDRD7, STX3, ZBED1, TAF2, IFI44L, TMSB10,
SGCA, SLC31A2, CKAP4, LGALS3BP, BLTP1, FNTA, GLUL, GCH1, ITIH3, ABCC8, PBX3, SECTM1, WARS1, NUPR1, SMAD2, HSP90AA1, WASHC4, ABTB2, PSMA3, CAST, RNF114, SLC23A2, CFL2, B2M, OAS2,
SCAMP5, TRIAP1, ARPC3, TLK2, TOP3A, IFNAR2, RUBCN, SP110, MGRN1, PKP4, CCR5, JAK2, SELPLG, PTPRC, TRIM26, TM9SF2, PSME2, SRSF4, MFN1, IDO1, PTPRA, OASL, IRF9, SLC38A10, IFI30,
CNOT4, RBM8A, KLF6, ENTPD6, TRIP6, APOBEC3G, ADGRE5, ENDOU, SYT11, GORASP1, OLFML2B, FGL2, SRPK1, GSE1, ADPRH, ANXA4, FOXD2, NPR1, SMAD9, BLVRA, RNF24, TAP1, CD3D, PARP4, CASP7,
MYL12A, MATN4, RFTN1, TUSC3, P2RY6, MKNK1, DHRS1, CTBS, DMWD, KIR2DL4, NMI, ITPR2, AXL, IL15, ITM2B, DMRT1, CHSY1, FEM1B, SLC30A1, MYL3, LY86, RIPK1, IFI16, SRGAP2, SMAD5,
TUBA1B, HNF4A, KHDRBS1, CFL1, SP2, CXCL11, AMD1, ATF7, ATP6V1B2, TENT4A, CRLF3, NPEPPS, CNP, CD200, LILRB3, ZC3HAV1, PVALB, CBS, PSMA2, CLEC16A, CLUL1, MOB1A, SS18L1, MEG3, CAPS,
MS4A2, SP140, LILRB4, PLA2G2A, TRIM13, RAP1GAP2, SRPK3, PRKAA2, GUCA1A, PPID, MKLN1, MLX, PRKAA1, TTC1, SHBG, FCGR1A, GGPS1, NDUFA9, JARID2, EIF4A2, TRANK1, NUDT3, RAD21, MLANA, UBC,
THEMIS2, CNPPD1, MAPK10, ETV6, CCT6A, FCER1G, MYOF, PPP2R2A, TNFAIP8, GTF2E2, SCAF11, COL1A1, IFITM1, ST7, PTP4A3, SCO2, IFFO1, MTMR11, NUP160, IFI27, CD164, ZFYVE26, CYP1B1, EIF2AK2, POLR3C,
MRE11, SCAPER, PLSCR1, PIAS2, NUP205, TOR1B, LAPTM4A, PDYN, GCNT1, IL15RA, BRME1, GAS6, QKI, MYD88, TRIM14, N4BP2L1, PWP1, CDK17, FAM8A1, ANXA1, SAMHD1, ANKS1A, ZDHHC17, IRF7, TBCA,
MT1F, BIRC2, ZMYND8, FMR1, CD1D, SIPA1L1, PSCA, CCL13, ITPRID2, MSR1, MT1H, IFI35, CTBP2, NRXN3, SSB, TRIP12, CD4, CD2AP, ARHGAP25, CYP4F11, RBPJ, VPS26C, CBARP, SETD4, ZMYM4

Decreased expression (300):
NET1, SLC25A3, ERAL1, FADS1, PDAP1, HCG26, CFDP1, CLIP3, SNAP25, COX8A, UCKL1, LCP1, SPAG7, TUBGCP2, PRKAR1A, TMEM115, SEC13, PTDSS1, SMARCA4, EIF4G2, POLR2A, MAG, METAP1, DDX52, UCP2,
PUF60, ALDH3B1, EVI2A, RNPS1, NR3C1, RAN, IMPDH1, SRSF6, ATXN2L, NQO2, PSMD7, PPIP5K1, RAMP3, HPS1, BUD31, ATXN1, ATP6AP1, ADARB2, CRMP1, AURKA, GPATCH8, CYB5R1, CISH, NONO, BLCAP,
RER1, CFAP410, TM9SF4, SLC75A1, SH3BP1, FTH1, RARRES2, RBP4, FTSJ1, KATNIP, TAX1BP1, TNFRSF14, COMP, GALNT1, MTSS1, CIRBP, POLR2L, ANP32B, P4HA1, MFN2, ATP9A, ATP8A2, IVNS1ABP, HSD17B10, BTG1,
CTSH, LARP4, CECR7, LTA4H, TSPYL5, PCBP2, NFX1, CYP11A1, MSL1, CRX, PSMB7, SLC13A3, GRIP2, FBXO46, REL, SLC16A6, NGFR, SRSF1, SRM, MYH9, PICK1, CD8B, NPHP4, EIF4EBP2, TUSC2,
CCT2, B3GALT5, RAB2A, SERBP1, IFT20, HDLBP, GLOD4, PURA, ATP2B1, ZNF410, NAP1L1, STX6, PMS2P3, ZNF212, CHST2, TP53BP1, PPIA, EIF1AX, SEC63, PRKCB, AFF2, VPS52, WTAP, SEPTIN2, DDB1,
WWP1, PSKH1, FCGR2B, AURKB, SFTPC, TESK2, KLHL21, SLC25A11, COQ2, SLC25A6, IL27RA, UBE3A, GABARAPL1, NCR2, RBM39, NUP188, KCNB2, NDUFA5, UNC119, MAPK7, PGAP2, ASCC2, PTP4A2, SERP1, ETF1,
ECHS1, HPCAL1, TOMM20, CHUK, ARPC2, NAT9, DUSP4, COPS5, GPC1, DNAJC11, POLR2G, ADRA1A, SPOP, SRCAP, PRPF40A, SNAPC2, PRELP, UQCRQ, GLT8D1, CLCN3, MAP3K1, SET, PEPD, UTP20, IGHD,
NOP14-AS1, DCLRE1A, TYMS, KLHL18, CCS, KDELR2, ARHGAP19, GATA6, MTMR9, FOXO3, UBE2I, CS, POU2F2, TELO2, FBN2, HNRNPC, TRPC6, PSMD9, RGL2, PIN1, ZNF609, POLR2F, MZF1, TNFRSF1B, ADCY3,
NOLC1, BOLA2, PSMB1, CNR1, AGPS, PIGC, H1-0, CHMP1A, CD33, IL13RA1, KRT10, TNFRSF10B, RNF103, PSMB4, SLC4A7, GFRA3, NSMAF, ACVRL1, NMT1, DNAJC8, ZNF91, KATNB1, STX5, MARCKSL1, SLC10A3,
VNN2, UBE2D2, NXF1, GLI3, EPB41, ITGB1BP1, MARK3, PTBP1, SEC61B, TARDBP, PLPBP, ROCK1, SMAD7, DZIP1, ULK1, RXRA, ILF2, PDGFRB, TMEM184B, SCGB1D1, RSL1D1, DHX16, VEZF1, PALLD, MYDGF,
ALOX5AP, ALG13, PMS2P4, SEC16A, MINAR1, CAPRIN1, GRAP2, ADH5, CCNI, CLDND1, SNTB2, CDH6, PSMD4, TSPO, SNW1, ZNF75D, RAC1, CIZ1, FADS3, KEAP1, FOXF1, MPHOSPH6, IGLV6-57, ZNF117, YTHDC1,
FEN1, ERCC3, HS6ST1, MRPL49, UBE2V2, CR1, ECI1, CDK5R1, CHKB, PXDN, NFASC, SCARB1, SLC20A2, GATAD1, CYC1, CHMP2A, ABCA2, CELSR1, GABPA, SEMA3C, TPD52L2, ATP6AP2, MTHFS, MAU2, CADM3

Study: GSE17948
Link: http://www.ncbi.nlm.nih.gov/geo/query/acc.cgi?acc=GSE17948
